Organism: Homo sapiens
Source: Harmonizome dataset LINCS L1000 CMAP Signatures of Differentially Expressed Genes for Small Molecules
Set type: small molecule perturbation
Association: gene-small molecule associations by differential expression of gene following small molecule perturbation
Measurement: gene expression by L1000 assay

Increased expression (36):
1060P11.3, ACTC1, ASMTL, BAG2, CAPN2, CCN2, CLIC5, CSRP1, CTSB, CXCL8, DUSP4, FTH1, G6PD, GARRE1, GNA11, GPI, IER3, IGHM, ITGB5, LAMA3, LAMC2, LCN2, PAWR, PCDH9, PDLIM3,
RAP1GAP, RGCC, S100A9, SLC7A11, SMARCA4, SOX11, TPM1, TSKU, TXNRD1, VEGFA, XPNPEP1

Decreased expression (55):
MPZL2, CXCL12, SELENOT, MSH6, WEE1, TYMS, HMGN3, MPC2, HOXC6, XBP1, CD200, AGR2, SOX4, GNPDA1, PCNA, ADM, GATA3, CFB, GUCY1B1, HNMT, ACKR3, CTSH, TOP2A, OLFM1, KRT19,
ESR1, CDK1, MANSC1, PPP1R3C, RFX5, VCAM1, H2AC25, EGR3, CEBPA, NBN, ARMCX1, SERPINA1, TRAPPC4, ADIRF, RNASE4, PLCB1, TNFSF10, DBI, NPY1R, TM7SF2, EAPP, UBE2A, GCH1, TMX1, FXYD3,
GLS, GADD45B, IMP3, KLHL21, MELK

Gene set: BRD-K05402890_NCGC00165289-01_MCF7_24.0_h_10.0_um
